Gene set: CA-31-EV03_0.1uM
Species: Homo sapiens
Database: Harmonizome dataset NIBR DRUG-seq U2OS MoA Box Gene Expression Profiles
Description: Dose=0.1uM (Novartis)
Set type: drug perturbation
Association: gene-drug perturbation associations by differential expression of gene following drug perturbation
Measurement: gene expression by RNA-seq

Decreased expression (1):
- SRPK1 (SRSF protein kinase 1)
